Organism: Homo sapiens
Source: Enrichr library LINCS L1000 Chem Pert
Set type: genes differentially expressed after treatment with a drug or compound
Resource: https://clue.io/

Up-regulated or higher (55):
- ACOT13 (acyl-CoA thioesterase 13)
- ACTL8 (actin like 8)
- ANKRD2 (ankyrin repeat domain 2)
- ANKRD27 (ankyrin repeat domain 27)
- APAF1 (apoptotic peptidase activating factor 1)
- ARHGDIB (Rho GDP dissociation inhibitor beta)
- ARHGEF40 (Rho guanine nucleotide exchange factor 40)
- ARMC8 (armadillo repeat containing 8)
- ASB1 (ankyrin repeat and SOCS box containing 1)
- ATP5MJ (ATP synthase membrane subunit j)
- ATP6AP2 (ATPase H+ transporting accessory protein 2)
- BLOC1S1 (biogenesis of lysosomal organelles complex 1 subunit 1)
- BTN3A1 (butyrophilin subfamily 3 member A1)
- C2CD2 (C2 calcium dependent domain containing 2)
- CACNB1 (calcium voltage-gated channel auxiliary subunit beta 1)
- CD47 (CD47 molecule)
- CD84 (CD84 molecule)
- CD86 (CD86 molecule)
- CDH18 (cadherin 18)
- CDKL5 (cyclin dependent kinase like 5)
- CHIC2 (cysteine rich hydrophobic domain 2)
- CIC (capicua transcriptional repressor)
- CLDN9 (claudin 9)
- COL4A6 (collagen type IV alpha 6 chain)
- COL5A1 (collagen type V alpha 1 chain)
- CRLF2 (cytokine receptor like factor 2)
- DEGS1 (delta 4-desaturase, sphingolipid 1)
- DENR (density regulated re-initiation and release factor)
- DNAJC4 (DnaJ heat shock protein family (Hsp40) member C4)
- EGFR (epidermal growth factor receptor)
- EIF4G1 (eukaryotic translation initiation factor 4 gamma 1)
- ELMO1 (engulfment and cell motility 1)
- FERMT2 (FERM domain containing kindlin 2)
- FRAT2 (FRAT regulator of Wnt signaling pathway 2)
- FUBP1 (far upstream element binding protein 1)
- GFI1B (growth factor independent 1B transcriptional repressor)
- GPATCH3 (G-patch domain containing 3)
- GPR25 (G protein-coupled receptor 25)
- GRK3 (G protein-coupled receptor kinase 3)
- GTF2A1 (general transcription factor IIA subunit 1)
- GUCA2B (guanylate cyclase activator 2B)
- HROB (homologous recombination factor with OB-fold)
- ITGB5 (integrin subunit beta 5)
- KIFBP (kinesin family binding protein)
- KLHL21 (kelch like family member 21)
- LAGE3 (L antigen family member 3)
- LYRM1 (LYR motif containing 1)
- OXCT1 (3-oxoacid CoA-transferase 1)
- PSME2 (proteasome activator subunit 2)
- RECK (reversion inducing cysteine rich protein with kazal motifs)
- STAT5B (signal transducer and activator of transcription 5B)
- TENT5A (terminal nucleotidyltransferase 5A)
- TFDP1 (transcription factor Dp-1)
- TIMM17B (translocase of inner mitochondrial membrane 17B)
- ZNF586 (zinc finger protein 586)

Down-regulated or lower (14):
DLEC1, TAF6, ISG20, TGM2, PATJ, PLEKHH3, NR0B2, MEAK7, PPID, LOX, NPHS1, NR0B1, ASPH, CYLD

Gene list: CPC001 VCAP 24H-sb 225002-10.0
